# LJP006 HME1 24H-KIN001-043-0.37

Organism: Homo sapiens
Source: Enrichr library LINCS L1000 Chem Pert
Set type: genes differentially expressed after treatment with a drug or compound
Resource: https://clue.io/

Up-regulated or higher (66):
- ARL4C (ARF like GTPase 4C)
- ASNS (asparagine synthetase (glutamine-hydrolyzing))
- ASS1 (argininosuccinate synthase 1)
- ATF5 (activating transcription factor 5)
- C3 (complement C3)
- C6orf62 (chromosome 6 open reading frame 62)
- CBS (cystathionine beta-synthase)
- CCNB1IP1 (cyclin B1 interacting protein 1)
- CD24 (CD24 molecule)
- CDH1 (cadherin 1)
- CHI3L1 (chitinase 3 like 1)
- CHPT1 (choline phosphotransferase 1)
- CLEC2B (C-type lectin domain family 2 member B)
- CXCL14 (C-X-C motif chemokine ligand 14)
- DEGS1 (delta 4-desaturase, sphingolipid 1)
- EIF4B (eukaryotic translation initiation factor 4B)
- EIF5 (eukaryotic translation initiation factor 5)
- EIF5A (eukaryotic translation initiation factor 5A)
- EPRS1 (glutamyl-prolyl-tRNA synthetase 1)
- ERAP2 (endoplasmic reticulum aminopeptidase 2)
- ESR1 (estrogen receptor 1)
- EZR (ezrin)
- GARS1 (glycyl-tRNA synthetase 1)
- GDF15 (growth differentiation factor 15)
- GRB10 (growth factor receptor bound protein 10)
- HBB (hemoglobin subunit beta)
- HK2 (hexokinase 2)
- HLA-DQB1 (major histocompatibility complex, class II, DQ beta 1)
- HOXC10 (homeobox C10)
- HSP90AB1 (heat shock protein 90 alpha family class B member 1)
- IGHM (immunoglobulin heavy constant mu)
- IGKC (immunoglobulin kappa constant)
- IGKV1-5 (immunoglobulin kappa variable 1-5)
- IGKV4-1 (immunoglobulin kappa variable 4-1)
- IGL (immunoglobulin lambda locus)
- LEF1 (lymphoid enhancer binding factor 1)
- LTF (lactotransferrin)
- LYZ (lysozyme)
- MTHFD2 (methylenetetrahydrofolate dehydrogenase (NADP+ dependent) 2, methenyltetrahydrofolate cyclohydrolase)
- MUC5B (mucin 5B, oligomeric mucus/gel-forming)
- NFATC3 (nuclear factor of activated T cells 3)
- NUPR1 (nuclear protein 1, transcriptional regulator)
- PCK2 (phosphoenolpyruvate carboxykinase 2, mitochondrial)
- PHGDH (phosphoglycerate dehydrogenase)
- PMAIP1 (phorbol-12-myristate-13-acetate-induced protein 1)
- PSAT1 (phosphoserine aminotransferase 1)
- PSPH (phosphoserine phosphatase)
- PYCR1 (pyrroline-5-carboxylate reductase 1)
- RABGGTB (Rab geranylgeranyltransferase subunit beta)
- RRAGD (Ras related GTP binding D)
- SATB1 (SATB homeobox 1)
- SHMT2 (serine hydroxymethyltransferase 2)
- SLC19A2 (solute carrier family 19 member 2)
- SLC1A4 (solute carrier family 1 member 4)
- SLC1A5 (solute carrier family 1 member 5)
- SLC38A1 (solute carrier family 38 member 1)
- SLC3A2 (solute carrier family 3 member 2)
- SLC7A1 (solute carrier family 7 member 1)
- SLC7A11 (solute carrier family 7 member 11)
- SPOCK2 (SPARC (osteonectin), cwcv and kazal like domains proteoglycan 2)
- ST6GALNAC2 (ST6 N-acetylgalactosaminide alpha-2,6-sialyltransferase 2)
- TGOLN2 (trans-golgi network protein 2)
- TOM1L1 (target of myb1 like 1 membrane trafficking protein)
- TRIB3 (tribbles pseudokinase 3)
- TUBB6 (tubulin beta 6 class V)
- XPOT (exportin for tRNA)

Down-regulated or lower (81):
FBN1 EIF5A SMAD3 ADRB2 LOXL1 P3H2 EMP1 LXN UGCG INPP5F CAVIN1 SORL1 STMN1 RBPMS KIF20A AMIGO2 CAVIN3 HERPUD1 EHD2 SPOCK1 VCL CREB1 DKK1 TPM2 ARHGAP1
TPM1 ATP2B4 SPINK2 TNS3 HSPB1 PRSS23 ID4 MSL1 SQOR ARHGAP29 CITED2 HMGCS1 CCNG2 JAG1 DUSP6 F2R LDLR DKK3 PECAM1 IGFBP6 TMSB15A PXDN IGF2BP2 CCN1 ALDH1A3
CD9 CHIC2 FBN2 RASA1 MT1F EPAS1 LIMA1 DEPP1 GRK5 SPARC TMEM50A ELMO1 DAPK1 LDOC1 SERPINB2 IFIT1 TUBA1A ALCAM RAI14 THBS1 PDLIM1 HOPX EFEMP1 BNIP3L IER5
SORBS3 RGS2 COL1A1 FSTL1 SELENOP LOXL2
